Organism: Homo sapiens
Source: Enrichr library HDSigDB Human 2021
Set type: gene signatures collected for Huntington's disease research
Resource: https://www.hdinhd.org/

Genes (18):
TEKT2, SERPINF1, FILIP1L, PDE4DIP, CYB561D1, SLIT3, TM4SF19, TEX101, ATF7IP, HTRA4, AS3MT, STAC, NTSR2, RHPN1, GPRC5C, ASCL2, TPSB2, TPSAB1

Gene list: PC12 Htt-Q74 Vs PC12 Htt-Q23 Upon 24 H Of Induction PMID28499347
Study: PMID:28499347
